Gene list: LINC00968-ASO_G0246430_AD_03-DEGs
Species: Homo sapiens
Database: Enrichr library FANTOM6 lncRNA KD DEGs
Set type: genes differentially expressed after knockdown, knockout, mutation or overexpression of the named gene
Resource: https://fantom.gsc.riken.jp/6/

Down-regulated or lower (6):
- ANKRD36B (ankyrin repeat domain 36B)
- LINC00968 (long independently transcribed non-coding RNA 968)
- ANKRD36C (ankyrin repeat domain 36C)
- RASA3 (RAS p21 protein activator 3)
- ANKRD36 (ankyrin repeat domain 36)
- PRKDC (protein kinase, DNA-activated, catalytic subunit)
